Gene set: streptozocin-5836
Species: Homo sapiens
Database: Harmonizome dataset CMAP Signatures of Differentially Expressed Genes for Small Molecules
Set type: small molecule perturbation
Association: gene-small molecule associations by differential expression of gene following small molecule perturbation
Measurement: gene expression by microarray

Increased expression (100):
- FCGRT (Fc gamma receptor and transporter)
- MFNG (MFNG O-fucosylpeptide 3-beta-N-acetylglucosaminyltransferase)
- SHMT1 (serine hydroxymethyltransferase 1)
- CHAT (choline O-acetyltransferase)
- YY1 (YY1 transcription factor)
- TCP11L1 (t-complex 11 like 1)
- MAPT (microtubule associated protein tau)
- HIRA (histone cell cycle regulator)
- FAM50B (family with sequence similarity 50 member B)
- CES2 (carboxylesterase 2)
- ARMCX4 (armadillo repeat containing X-linked 4)
- HTR1B (5-hydroxytryptamine receptor 1B)
- IPO8 (importin 8)
- ABCG2 (ATP binding cassette subfamily G member 2 (JR blood group))
- ZNF223 (zinc finger protein 223)
- SMC1A (structural maintenance of chromosomes 1A)
- MYL6 (myosin light chain 6)
- TBC1D9 (TBC1 domain family member 9)
- ZNF174 (zinc finger protein 174)
- RAB3GAP2 (RAB3 GTPase activating non-catalytic protein subunit 2)
- ARHGDIA (Rho GDP dissociation inhibitor alpha)
- VAC14 (VAC14 component of PIKFYVE complex)
- PRKDC (protein kinase, DNA-activated, catalytic subunit)
- SNX13 (sorting nexin 13)
- CFLAR (CASP8 and FADD like apoptosis regulator)
- CDC14A (cell division cycle 14A)
- RPL13 (ribosomal protein L13)
- RUNX1 (RUNX family transcription factor 1)
- TAPBP (TAP binding protein)
- RYK (receptor like tyrosine kinase)
- CHEK2 (checkpoint kinase 2)
- EYA4 (EYA transcriptional coactivator and phosphatase 4)
- KYNU (kynureninase)
- NDUFAF7 (NADH:ubiquinone oxidoreductase complex assembly factor 7)
- TAGLN3 (transgelin 3)
- PSORS1C1 (psoriasis susceptibility 1 candidate 1)
- ZFTRAF1 (zinc finger TRAF-type and ring finger containing 1)
- MTM1 (myotubularin 1)
- STX7 (syntaxin 7)
- PPP3R1 (protein phosphatase 3 regulatory subunit B, alpha)
- CNOT8 (CCR4-NOT transcription complex subunit 8)
- PHKG2 (phosphorylase kinase catalytic subunit gamma 2)
- SIRT3 (sirtuin 3)
- MYEF2 (myelin expression factor 2)
- RABEP2 (rabaptin, RAB GTPase binding effector protein 2)
- EPHB2 (EPH receptor B2)
- CBX8 (chromobox 8)
- CLCN7 (Cl-/H+ antiporter 7)
- ZNF688 (zinc finger protein 688)
- MYL9 (myosin light chain 9)
- EVI5 (ecotropic viral integration site 5)
- WDTC1 (WD and tetratricopeptide repeats 1)
- DAAM2 (dishevelled associated activator of morphogenesis 2)
- IQSEC2 (IQ motif and Sec7 domain ArfGEF 2)
- ZNF324 (zinc finger protein 324)
- PLXNA3 (plexin A3)
- GADD45B (growth arrest and DNA damage inducible beta)
- COL4A3 (collagen type IV alpha 3 chain)
- ITGB5 (integrin subunit beta 5)
- RNF146 (ring finger protein 146)
- GRK5 (G protein-coupled receptor kinase 5)
- BICD1 (BICD cargo adaptor 1)
- CORO2A (coronin 2A)
- CRYBB2P1 (crystallin beta B2 pseudogene 1)
- NDUFB7 (NADH:ubiquinone oxidoreductase subunit B7)
- HOXA4 (homeobox A4)
- ZNF426 (zinc finger protein 426)
- ZNF335 (zinc finger protein 335)
- PPIL2 (peptidylprolyl isomerase like 2)
- SUGP1 (SURP and G-patch domain containing 1)
- TRIM14 (tripartite motif containing 14)
- PDGFB (platelet derived growth factor subunit B)
- SOS2 (SOS Ras/Rho guanine nucleotide exchange factor 2)
- APBB2 (amyloid beta precursor protein binding family B member 2)
- CAND2 (cullin associated and neddylation dissociated 2 (putative))
- CBX4 (chromobox 4)
- WIPF1 (WAS/WASL interacting protein family member 1)
- MDM2 (MDM2 proto-oncogene)
- RAB36 (RAB36, member RAS oncogene family)
- KCNAB1 (potassium voltage-gated channel subfamily A regulatory beta subunit 1)
- DSTYK (dual serine/threonine and tyrosine protein kinase)
- ALG13 (ALG13 UDP-N-acetylglucosaminyltransferase subunit)
- LRRC61 (leucine rich repeat containing 61)
- SLC5A5 (solute carrier family 5 member 5)
- TIMM50 (translocase of inner mitochondrial membrane 50)
- ADAM22 (ADAM metallopeptidase domain 22)
- CATSPERZ (catsper channel auxiliary subunit zeta)
- MAPKAPK2 (MAPK activated protein kinase 2)
- EWSR1 (EWS RNA binding protein 1)
- UPF3A (UPF3A regulator of nonsense mediated mRNA decay)
- ST3GAL5 (ST3 beta-galactoside alpha-2,3-sialyltransferase 5)
- SOS1 (SOS Ras/Rac guanine nucleotide exchange factor 1)
- TLE3 (TLE family member 3, transcriptional corepressor)
- HMOX1 (heme oxygenase 1)
- CHMP6 (charged multivesicular body protein 6)
- LRIG2 (leucine rich repeats and immunoglobulin like domains 2)
- SRCAP (Snf2 related CREBBP activator protein)
- GPSM3 (G protein signaling modulator 3)
- CCDC93 (CCC complex scaffolding subunit CCDC93)
- PPARA (peroxisome proliferator activated receptor alpha)

Decreased expression (96):
AKR1B1, ALPK1, ALS2CL, ANG, APH1B, APLP1, C1orf159, CAPN5, CBX7, CCDC85C, CDK5RAP2, CDKL3, CPEB1, CPPED1, DAPP1, DENND2B, DOCK1, DUSP8, EAF2, EEIG1, EGF, EGLN2, ERF, ERN2, F8,
FA2H, FAM53B, GFPT2, GPRASP3, HIVEP3, IFT54, IL17RB, ITGB2, KCTD15, KIF16B, KLHL36, LOC100127972, LOC100286895, LOC730101, LONRF3, LRRK1, MAFG, MANEA, MAP3K2, MCMBP, METTL8, NECAB3, NECAP2, NHEJ1, NOL12,
NUP62CL, OSR2, P2RX5, PADI1, PAK6, PAQR6, PARP16, PDE8B, PLA2G4A, PLAC8, PLCB3, PLCD1, PLEKHO2, PORCN, PPP1R13B, PPP1R3C, PRR14L, PRRG2, PTK6, RHOBTB1, RIC8B, RNF31, RNPEPL1, SCAMP5, SCGB2A2,
SCN1B, SLC38A12, SOAT1, SOX12, SPATA1, STAG3L4, STX17, SYNE2, TCF7L1, TMEM212, TMEM62, TOP6BL, TRABD, TRPV1, USP27X, VEZT, WDR19, WDR37, XAB2, ZNF528, ZSCAN31
